Gene set: CPC006 HA1E 24H-BRD-A24054354-10.0
Species: Homo sapiens
Database: Enrichr library LINCS L1000 Chem Pert
Set type: genes differentially expressed after treatment with a drug or compound
Resource: https://clue.io/

Up-regulated or higher (26):
- PRKCQ (protein kinase C theta)
- STIMATE (STIM activating enhancer)
- GHR (growth hormone receptor)
- APOE (apolipoprotein E)
- DTNB (dystrobrevin beta)
- AASS (aminoadipate-semialdehyde synthase)
- ACVR1 (activin A receptor type 1)
- ALDH3A2 (aldehyde dehydrogenase 3 family member A2)
- GAPDH (glyceraldehyde-3-phosphate dehydrogenase)
- ALDOB (aldolase, fructose-bisphosphate B)
- RRN3 (RNA polymerase I transcription factor RRN3)
- ADRB3 (adrenoceptor beta 3)
- TRPM3 (transient receptor potential cation channel subfamily M member 3)
- FOXG1 (forkhead box G1)
- RPAP1 (RNA polymerase II associated protein 1)
- BRD4 (bromodomain containing 4)
- HUS1 (HUS1 checkpoint clamp component)
- IGHM (immunoglobulin heavy constant mu)
- ADH5 (alcohol dehydrogenase 5 (class III), chi polypeptide)
- NKAPD1 (NKAP domain containing 1)
- MTF2 (metal response element binding transcription factor 2)
- GRN (granulin precursor)
- TANK (TRAF family member associated NFKB activator)
- SNCA (synuclein alpha)
- ABCA4 (ATP binding cassette subfamily A member 4)
- FUT1 (fucosyltransferase 1 (H blood group))

Down-regulated or lower (20):
- ABCE1 (ATP binding cassette subfamily E member 1)
- ARHGAP32 (Rho GTPase activating protein 32)
- ARHGAP33 (Rho GTPase activating protein 33)
- CACNB1 (calcium voltage-gated channel auxiliary subunit beta 1)
- CALU (calumenin)
- CCL5 (C-C motif chemokine ligand 5)
- CLEC7A (C-type lectin domain containing 7A)
- CPNE6 (copine 6)
- DKK3 (dickkopf Wnt signaling pathway inhibitor 3)
- EDDM3A (epididymal protein 3A)
- EIF5A (eukaryotic translation initiation factor 5A)
- FTSJ1 (FtsJ RNA 2'-O-methyltransferase 1)
- HBB (hemoglobin subunit beta)
- INTS9 (integrator complex subunit 9)
- KCTD5 (potassium channel tetramerization domain containing 5)
- KIAA0509
- LPGAT1 (lysophosphatidylglycerol acyltransferase 1)
- NRP1 (neuropilin 1)
- TRAPPC3 (trafficking protein particle complex subunit 3)
- XBP1 (X-box binding protein 1)
